CPC013 NPC 24H-BRD-K48950795-10.0
Homo sapiens, Enrichr library LINCS L1000 Chem Pert

Set type: genes differentially expressed after treatment with a drug or compound
Resource: https://clue.io/

Up-regulated or higher (60):
- ABHD2 (abhydrolase domain containing 2, acylglycerol lipase)
- ADAM17 (ADAM metallopeptidase domain 17)
- AFF1 (ALF transcription elongation factor 1)
- AKAP10 (A-kinase anchoring protein 10)
- ALG12 (ALG12 alpha-1,6-mannosyltransferase)
- ANKRD12 (ankyrin repeat domain 12)
- APAF1 (apoptotic peptidase activating factor 1)
- ASMTL (acetylserotonin O-methyltransferase like)
- ATXN2L (ataxin 2 like)
- AURKA (aurora kinase A)
- C5 (complement C5)
- CACNA1I (calcium voltage-gated channel subunit alpha1 I)
- CALM1 (calmodulin 1)
- CAST (calpastatin)
- CDH3 (cadherin 3)
- CLN8 (CLN8 transmembrane ER and ERGIC protein)
- COPZ1 (coat protein complex I subunit zeta 1)
- DECR2 (2,4-dienoyl-CoA reductase 2)
- DKK3 (dickkopf Wnt signaling pathway inhibitor 3)
- DNAH3 (dynein axonemal heavy chain 3)
- DPF2 (double PHD fingers 2)
- ENTREP3 (endosomal transmembrane epsin interactor 3)
- EPHX2 (epoxide hydrolase 2)
- FAM50A (family with sequence similarity 50 member A)
- GOLGA1 (golgin A1)
- GPR137 (G protein-coupled receptor 137)
- GRIK1 (glutamate ionotropic receptor kainate type subunit 1)
- HES1 (hes family bHLH transcription factor 1)
- IDS (iduronate 2-sulfatase)
- IER3 (immediate early response 3)
- INVS (inversin)
- IQGAP1 (IQ motif containing GTPase activating protein 1)
- ITGA2B (integrin subunit alpha 2b)
- ITGA5 (integrin subunit alpha 5)
- KAT8 (lysine acetyltransferase 8)
- KDM4B (lysine demethylase 4B)
- KIT (KIT proto-oncogene, receptor tyrosine kinase)
- L1CAM (L1 cell adhesion molecule)
- NCR3 (natural cytotoxicity triggering receptor 3)
- NPEPL1 (aminopeptidase like 1)
- NRXN3 (neurexin 3)
- NTRK2 (neurotrophic receptor tyrosine kinase 2)
- ODR4 (odr-4 GPCR localization factor homolog)
- OTOF (otoferlin)
- P4HA2 (prolyl 4-hydroxylase subunit alpha 2)
- POLG2 (DNA polymerase gamma 2, accessory subunit)
- PPP1R14B (protein phosphatase 1 regulatory inhibitor subunit 14B)
- PRX (periaxin)
- REEP4 (receptor accessory protein 4)
- RNF34 (ring finger protein 34)
- RPA1 (replication protein A1)
- RPL18 (ribosomal protein L18)
- RREB1 (ras responsive element binding protein 1)
- SPINK2 (serine peptidase inhibitor Kazal type 2)
- TBC1D1 (TBC1 domain family member 1)
- TDRD3 (tudor domain containing 3)
- USP22 (ubiquitin specific peptidase 22)
- ZNF821 (zinc finger protein 821)
- ZNF862 (zinc finger protein 862)
- ZNF91 (zinc finger protein 91)

Down-regulated or lower (37):
- AOAH (acyloxyacyl hydrolase)
- CASP3 (caspase 3)
- ADCY2 (adenylate cyclase 2)
- ESS2 (ess-2 spliceosome associated protein)
- CALM1 (calmodulin 1)
- HNRNPL (heterogeneous nuclear ribonucleoprotein L)
- AGL (amylo-alpha-1,6-glucosidase and 4-alpha-glucanotransferase)
- AUP1 (AUP1 lipid droplet regulating VLDL assembly factor)
- HMGCR (3-hydroxy-3-methylglutaryl-CoA reductase)
- NALF2 (NALCN channel auxiliary factor 2)
- FOXO3 (forkhead box O3)
- IFNA2 (interferon alpha 2)
- BTC (betacellulin)
- ARHGAP25 (Rho GTPase activating protein 25)
- APOC4 (apolipoprotein C4)
- CIAPIN1 (cytokine induced apoptosis inhibitor 1)
- POU4F3 (POU class 4 homeobox 3)
- ASPH (aspartate beta-hydroxylase)
- COASY (Coenzyme A synthase)
- CD27 (CD27 molecule)
- IL1B (interleukin 1 beta)
- CCT8L2 (chaperonin containing TCP1 subunit 8 like 2)
- CCHCR1 (coiled-coil alpha-helical rod protein 1)
- TSPAN6 (tetraspanin 6)
- CD207 (CD207 molecule)
- BCLAF1 (BCL2 associated transcription factor 1)
- EXT2 (exostosin glycosyltransferase 2)
- HMGCS1 (3-hydroxy-3-methylglutaryl-CoA synthase 1)
- CLEC4M (C-type lectin domain family 4 member M)
- CIRBP (cold inducible RNA binding protein)
- C6orf62 (chromosome 6 open reading frame 62)
- CNOT8 (CCR4-NOT transcription complex subunit 8)
- HFE (homeostatic iron regulator)
- C6orf47 (chromosome 6 open reading frame 47)
- APBB2 (amyloid beta precursor protein binding family B member 2)
- TSEN2 (tRNA splicing endonuclease subunit 2)
- ASGR2 (asialoglycoprotein receptor 2)
